Gene set: aconitine-7149
Species: Homo sapiens
Database: Harmonizome dataset CMAP Signatures of Differentially Expressed Genes for Small Molecules
Set type: small molecule perturbation
Association: gene-small molecule associations by differential expression of gene following small molecule perturbation
Measurement: gene expression by microarray

Increased expression (98):
AASS, ANKMY1, ANP32A, ARHGEF10, ARL15, ARMCX2, BCL11A, BTN3A1, CCNG2, CENPQ, CHD7, CLN8, E2F1, EDRF1, EEA1, EFNA1, EIF4ENIF1, EMP1, ETV1, EXOG, FGF1, FGF13, FKBP10, FKBP5, FOXO1,
GAD1, GJC1, GK, GPATCH2L, H1-0, H1-3, H2AX, HDHD3, HMGCS1, HMOX1, HS6ST1, IGFBP5, KIFC1, KRIT1, LDB1, LMNB1, LNPEP, LRRC61, MAPK8, MARS1, MATN3, MAX, MBNL2, MCL1, MCM3AP,
MRM1, MUC3B, MVK, NF1, NPM3, OGA, PBX2, PDAP1, PEX5, PHC1, PIP5K1A, PLCD1, PTPA, RAB31, RABGGTB, RAC3, RAD23B, RANGAP1, RFK, RNF170, RPS6KB1, RUNX3, S100A11, S100A3, SCARB2,
SENP6, SERPINB8, SHANK2, SHROOM2, SKIL, SLC12A4, SMG7, SOCS6, STAG3L4, STAM2, STK16, TAF5L, TFAP2C, TIMM10B, TRAK1, TRAPPC14, TRMO, VAMP2, VEGFA, WT1, ZFYVE9, ZNF174, ZNF345

Decreased expression (97):
- ADAMTSL3 (ADAMTS like 3)
- ALPK1 (alpha kinase 1)
- ANAPC2 (anaphase promoting complex subunit 2)
- APOLD1 (apolipoprotein L domain containing 1)
- ARHGAP45 (Rho GTPase activating protein 45)
- ATG4A (autophagy related 4A cysteine peptidase)
- B4GALNT1 (beta-1,4-N-acetyl-galactosaminyltransferase 1)
- BAK1 (BCL2 antagonist/killer 1)
- BBS1 (Bardet-Biedl syndrome 1)
- BIRC3 (baculoviral IAP repeat containing 3)
- BTBD2 (BTB domain containing 2)
- CAND2 (cullin associated and neddylation dissociated 2 (putative))
- CAPN5 (calpain 5)
- CARD8 (caspase recruitment domain family member 8)
- CATSPERZ (catsper channel auxiliary subunit zeta)
- CFAP44 (cilia and flagella associated protein 44)
- CHST10 (carbohydrate sulfotransferase 10)
- CHST11 (carbohydrate sulfotransferase 11)
- CIRSR (corepressor of RBPJ and splicing regulator)
- CLN6 (CLN6 transmembrane ER protein)
- CNKSR1 (connector enhancer of kinase suppressor of Ras 1)
- CNTNAP1 (contactin associated protein 1)
- CPEB1 (cytoplasmic polyadenylation element binding protein 1)
- CTNNBIP1 (catenin beta interacting protein 1)
- DLK2 (delta like non-canonical Notch ligand 2)
- DNAJC17 (DnaJ heat shock protein family (Hsp40) member C17)
- DRC8 (dynein regulatory complex subunit 8)
- ERF (ETS2 repressor factor)
- ESRP2 (epithelial splicing regulatory protein 2)
- ETNK2 (ethanolamine kinase 2)
- EYA4 (EYA transcriptional coactivator and phosphatase 4)
- FANCF (FA complementation group F)
- FGD1 (FYVE, RhoGEF and PH domain containing 1)
- FIG4 (FIG4 phosphoinositide 5-phosphatase)
- FLCN (folliculin)
- FSTL3 (follistatin like 3)
- GPR3 (G protein-coupled receptor 3)
- HOMER2 (homer scaffold protein 2)
- HOOK2 (hook microtubule tethering protein 2)
- IFI6 (interferon alpha inducible protein 6)
- IREB2 (iron responsive element binding protein 2)
- KIAA0232 (KIAA0232)
- KIAA0513 (KIAA0513)
- KIAA0894
- KLK6 (kallikrein related peptidase 6)
- KMT5A (lysine methyltransferase 5A)
- KRT4 (keratin 4)
- LIG4 (DNA ligase 4)
- LOC100127972
- LOC730101 (uncharacterized LOC730101)
- MAN2B2 (mannosidase alpha class 2B member 2)
- MATCAP2 (microtubule associated tyrosine carboxypeptidase 2)
- MED9 (mediator complex subunit 9)
- MNS1 (meiosis specific nuclear structural 1)
- MOCOS (molybdenum cofactor sulfurase)
- MON1B (MON1 vesicular trafficking associated B)
- NDRG4 (NDRG family member 4)
- NEDD4 (NEDD4 E3 ubiquitin protein ligase)
- NME5 (NME/NM23 family member 5)
- PAK6 (p21 (RAC1) activated kinase 6)
- PBLD (phenazine biosynthesis like protein domain containing)
- PIP5K1C (phosphatidylinositol-4-phosphate 5-kinase type 1 gamma)
- PLD2 (phospholipase D2)
- POLH (DNA polymerase eta)
- POLL (DNA polymerase lambda)
- POLM (DNA polymerase mu)
- PPP4R3B (protein phosphatase 4 regulatory subunit 3B)
- PTGER2 (prostaglandin E receptor 2)
- PTK6 (protein tyrosine kinase 6)
- PTPN14 (protein tyrosine phosphatase non-receptor type 14)
- RAB3A (RAB3A, member RAS oncogene family)
- RBL1 (RB transcriptional corepressor like 1)
- RBM6 (RNA binding motif protein 6)
- RNF126P1 (ring finger protein 126 pseudogene 1)
- RPGR (retinitis pigmentosa GTPase regulator)
- RPL13P5 (ribosomal protein L13 pseudogene 5)
- SEMA3A (semaphorin 3A)
- SETD1B (SET domain containing 1B, histone lysine methyltransferase)
- SH3TC2 (SH3 domain and tetratricopeptide repeats 2)
- SLC25A10 (solute carrier family 25 member 10)
- SLC37A1 (solute carrier family 37 member 1)
- SLC75A1 (solute carrier family 75 member 1)
- SLC9A7 (solute carrier family 9 member A7)
- SMA4
- ST6GALNAC2 (ST6 N-acetylgalactosaminide alpha-2,6-sialyltransferase 2)
- TCF7L1 (transcription factor 7 like 1)
- TMEM121 (transmembrane protein 121)
- TRMU (tRNA mitochondrial 2-thiouridylase)
- TSKU (tsukushi, small leucine rich proteoglycan)
- USP5 (ubiquitin specific peptidase 5)
- VPS11 (VPS11 core subunit of CORVET and HOPS complexes)
- XPNPEP3 (X-prolyl aminopeptidase 3)
- ZFP36 (ZFP36 zinc finger CCCH-type)
- ZNF34 (zinc finger protein 34)
- ZNF350 (zinc finger protein 350)
- ZNF408 (zinc finger protein 408)
- ZNF770 (zinc finger protein 770)
